# LJP009 HA1E 24H-RAF 265-0.12

Organism: Homo sapiens
Source: Enrichr library LINCS L1000 Chem Pert
Set type: genes differentially expressed after treatment with a drug or compound
Resource: https://clue.io/

Up-regulated or higher (38):
- NR4A2 (nuclear receptor subfamily 4 group A member 2)
- ATF4 (activating transcription factor 4)
- ANK3 (ankyrin 3)
- YARS1 (tyrosyl-tRNA synthetase 1)
- SULF1 (sulfatase 1)
- GULP1 (GULP PTB domain containing engulfment adaptor 1)
- FBXO7 (F-box protein 7)
- WARS1 (tryptophanyl-tRNA synthetase 1)
- CTSK (cathepsin K)
- TCIM (transcriptional and immune response regulator)
- CRELD2 (CRELD disulfide isomerase 2)
- SLC6A14 (solute carrier family 6 member 14)
- IFITM1 (interferon induced transmembrane protein 1)
- SORT1 (sortilin 1)
- MTHFD2 (methylenetetrahydrofolate dehydrogenase (NADP+ dependent) 2, methenyltetrahydrofolate cyclohydrolase)
- PCK2 (phosphoenolpyruvate carboxykinase 2, mitochondrial)
- NR1D2 (nuclear receptor subfamily 1 group D member 2)
- CA1 (carbonic anhydrase 1)
- TUSC3 (tumor suppressor candidate 3)
- ASNS (asparagine synthetase (glutamine-hydrolyzing))
- SARS1 (seryl-tRNA synthetase 1)
- CTDSPL (CTD small phosphatase like)
- EIF4EBP1 (eukaryotic translation initiation factor 4E binding protein 1)
- IFRD2 (interferon related developmental regulator 2)
- PSAT1 (phosphoserine aminotransferase 1)
- MICAL2 (microtubule associated monooxygenase, calponin and LIM domain containing 2)
- DDX17 (DEAD-box helicase 17)
- CLC (Charcot-Leyden crystal galectin)
- COL11A1 (collagen type XI alpha 1 chain)
- PHGDH (phosphoglycerate dehydrogenase)
- KRT17 (keratin 17)
- HDGFL3 (HDGF like 3)
- GREM1 (gremlin 1, DAN family BMP antagonist)
- IARS1 (isoleucyl-tRNA synthetase 1)
- STAP2 (signal transducing adaptor family member 2)
- CBS (cystathionine beta-synthase)
- SLC1A3 (solute carrier family 1 member 3)
- CHAC1 (ChaC glutathione specific gamma-glutamylcyclotransferase 1)

Down-regulated or lower (61):
SPARCL1, RNASE4, CPE, PLOD2, FCGBP, MGP, CD24, C3, TMEM176B, DLK1, EGLN3, TSPYL5, RNASET2, TMEM176A, MEIS2, BNIP3, PEG3, TCF4, TIMP1, AZGP1, IGF2BP3, TGFBR3, MAOB, CA12, ELK3,
SPTBN1, FABP5, NFIB, TSPAN13, IGFBP3, EFNB2, SFRP1, CAV1, SRGN, TMEM50A, RGS5, STC1, GPX3, AOC1, SELENOP, FGF13, KCTD12, CXCL5, LOC100505650, PTPRN2, DEPTOR, DPYSL3, VWF, LGALS4, PLCB1,
NDRG1, GALC, PTGER4, CXCL8, OXA1L, PCOLCE2, NTRK2, ADH5, TFF1, PLIN2, LYZ
